# Z-36

Organism: Homo sapiens
Source: Enrichr library LINCS L1000 Chem Pert Consensus Sigs
Set type: genes differentially expressed after treatment with a drug or compound
Resource: https://maayanlab.cloud/sigcom-lincs/#/Download

Up-regulated or higher (244):
ACAT2, ACSL3, ACTN1, ACVR1B, ADCY1, ADD3, ADGRL2, ADRA2A, ANXA10, ANXA4, ARG2, ARHGEF3, ATP1A1, ATP6V0E2, ATP6V1B2, BAD, BCAT1, BEX3, C1RL, C7, CALU, CAPZA2, CASP1, CCL8, CCNG2,
CD300A, CD9, CDCP1, CDKN1B, CEBPB, CEMIP, CEP170B, CFB, CHI3L1, CHRNA3, CHST1, CHST2, CLCN6, CLDN10, CLEC2B, CLEC7A, CLPX, COL4A5, COL9A3, CP, CRAT, CXCL14, CXCL8, CXCR4, CYB5R1,
CYP1B1, CYP51A1, CYTIP, DAXX, DDIT3, DDX3X, DEFB1, DEPP1, DHCR24, DHCR7, DKK1, DLD, DLK1, DNAJB1, DOK5, DPYD, DUSP10, DUSP3, DUSP4, EBP, EGFL6, ELAVL4, ENO2, ENOPH1, ETHE1,
ETV1, ETV4, ETV5, EVI2A, F2RL1, FADS1, FADS2, FAM110B, FAM3C, FBXL14, FCGR2A, FDFT1, FKBP1B, FLOT1, FLRT3, FTH1, G6PD, GATA6, GCH1, GLUL, GNAI1, GPR37, GUCY1B1, HMGA1, HMGCR,
HMGCS1, HMOX1, HNRNPH2, HOXC6, HP, HSD17B2, HSD17B7, HSPA6, IDI1, IFNGR1, IGF2BP3, INSIG1, JUND, KAZN, KDM6A, KIF14, KIF1A, KIF5C, KLF6, KLK6, KRT19, L1CAM, LAMP5, LAP3, LAPTM4B,
LARP6, LAT2, LDB2, LDLR, LRRN3, LSR, LSS, LY96, MAFB, MAGEA3, MAGED1, MARCKSL1, MDK, MEIS1, MICB, MKNK1, MME, MMP7, MOAP1, MOXD1, MSMO1, MTA1, MUC5B, NAMPT, NAV3,
NELL2, NEU1, NPY, NSDHL, NUP153, OPTN, P2RX4, PANK3, PCSK6, PDP1, PHOX2B, PHYH, PIK3CD, PIP4K2B, PIR, PLCXD1, PLEKHB2, PLEKHM1, PLK2, PLSCR4, PLXNA1, PPIF, PPM1A, PPP1R15A, PRNP,
PTGER4, PUDP, QPRT, RAB20, RAB7A, RAD23B, RBM47, RBP1, RELB, RGL1, RGS2, RGS4, RIMBP2, RNF19B, RTN2, RTN3, S100A12, S100A8, S100A9, SC5D, SCD, SDCBP, SECTM1, SELENBP1, SEMA4C,
SHB, SIAH2, SLC7A8, SMC1A, SMPDL3A, SNCAIP, SNTB1, SOAT1, SPATA2L, SPINK1, SPRY1, SPRY2, SPRY4, SQLE, SREBF2, SST, ST3GAL1, ST6GALNAC5, STEAP1, STMN2, STX3, SUB1, SUMO3, TAF15, TBX2,
TCEAL9, TDO2, TFF2, TFPI, TFRC, TIMM9, TJP2, TM4SF4, TMEM97, TMPRSS3, TNFAIP2, TNFSF10, TPP1, TRAPPC3, TRIB2, TSPAN8, UBQLN2, VCAM1, WDR91

Down-regulated or lower (246):
ABCA1, ABLIM1, ACTC1, ACTG2, ADA2, ADI1, AKAP12, ALOX5AP, AMIGO2, AMZ2, ANAPC5, ANXA1, APOD, AQP1, AQP3, ASPH, ATP1A2, ATP5MC2, ATP5PD, ATP8B1, AZGP1, AZU1, BASP1, BSG, CAV2,
CCL20, CCND2, CCT7, CD320, CD44, CEACAM5, CEACAM6, CEMIP2, CENPU, CFD, CHMP2A, CLCA1, CLDN3, CNN1, COBL, COL4A1, COL4A3, COL5A2, CPM, CREB3L2, CRELD2, CRYAB, CST7, CSTA, CTPS1,
CTSG, CYC1, CYFIP2, CYTL1, DDX3Y, DEFA5, DEFA6, DERA, DES, DIP2A, DMTF1, DNAJA3, DPEP1, DPY19L1, DSP, ECHS1, ECM1, EDF1, EIF1AY, EIF5A, ELANE, ENO3, EPB41L2, EPHB2, FABP4,
FBXW12, FERMT2, FGF13, FHL1, FN1, FOSB, FOXO1, FXYD1, GINS2, GLIPR1, GNPTAB, GOLGA8A, GOLM1, GPI, GPX3, GTF2H3, HAUS2, HEY1, HMG20B, HNRNPAB, HSD11B2, HSPB8, ID1, ID3, IFI6,
IGFBP5, IMPDH2, INHBA, IPO13, ITGA5, ITGAV, ITGB1BP1, ITM2A, JAG1, JAM3, JCHAIN, JPT1, KANK1, KCNJ16, KCNN3, KDM5D, KRT81, LGALS3BP, LHFPL2, LRP4, LRRC37A3, MALL, MAP4K4, MBD2, MCCC2,
MDFIC, MELK, MET, METRN, MFSD12, MN1, MRPL40, MT1H, MT1X, MTREX, MXRA7, MYBL1, MYCBP, MYH11, MYOF, NDUFA7, NDUFAF3, NEBL, NETO2, NF2, NFATC1, NHP2, NME1, NME4, NPDC1,
NPIPB3, ODC1, OPN3, ORM1, P4HB, PCNA, PGAM1, PIGF, PKP4, PLAAT1, PLOD2, PLS3, POLR2I, POLR2J, PON2, POP5, PRG2, PROM1, PRPSAP1, PRTN3, PTCH1, PTPRD, RAPGEF2, RASL12, RBM34,
RETN, RFC5, RHOB, RHOBTB3, RNASE2, RNASE3, RPL10, RPL14, RPL36, RPS26, RRM2, RRP12, RUVBL2, S100A2, SCRG1, SEC61B, SELENOW, SERPINB2, SERPINE1, SERPINE2, SH3BP4, SLC16A4, SLC26A2, SLC39A6, SNRNP25,
SNRPD3, SORBS1, SORBS3, SPARC, SPARCL1, SPOCK1, SRM, ST18, STOM, SYNM, TBCB, TCF4, TENT5A, TES, TFPI2, TGFB1, TGFBI, TIMP4, TLN1, TMEM47, TNC, TNFRSF12A, TPM2, TPSAB1, TPSB2,
TRH, TSLIG3A, TSPAN12, TSPAN13, TUBB6, TXNL4A, TYROBP, UBE2G2, UFM1, UGDH, WNT5A, WWTR1, ZBTB16, ZBTB20, ZBTB38, ZEB1, ZFP36, ZKSCAN1, ZNF160, ZNF611, ZNF721
